Organism: Homo sapiens
Source: Enrichr library L1000 Kinase and GPCR Perturbations
Set type: genes differentially expressed after knockdown, knockout, mutation or overexpression of the named gene
Resource: https://clue.io/

Up-regulated or higher (300):
ACAN, ACTR3B, ACYP2, ADAM18, ADAM23, ADARB2, ADCK2, ADGRE3, ADGRF1, AFG2B, AGAP2, AGGF1, AICDA, ALDOB, ANGPT4, APOBEC3G, ARHGAP6, ART4, ATG2A, ATP2B3, ATXN3, AVIL, AVPR2, B3GALT1, BCL7A,
BCOR, BET1L, BFSP2, BMP10, BRAF, BRINP1, BZW2, C13ORF41, CAB39L, CACNA1S, CAPN15, CBLB, CCDC22, CCNB1, CCNB2, CCNJ, CCNT2, CD180, CDH18, CDH19, CDK17, CEP170B, CERT1, CHRNA3, CIAO1,
COBLL1, COLEC10, CORO1B, COX17, COX7A2L, COXFA4, CPLANE1, CPM, CST5, CSTA, CUL3, CXCR2, CYB5B, DDX31, DEAF1, DGCR5, DIAPH3, DOCK5, DOP1B, DROSHA, DYRK1A, E2F1, EDRF1, EEA1, EEF1G,
EMC9, ENTPD5, EPCIP, EPHB1, ERCC6L, ESRRA, ETAA1, EXO5, FAF1, FAP, FARS2, FEZ2, FGF16, FHOD1, FKRP, FOXD2, FOXP3, GART, GJA5, GLRA1, GPR88, GRM1, GTF2F2, GTPBP1, GVINP1,
HECTD4, HEPH, HIF3A, HS2ST1, HSPA1A, HTR1B, HTR1F, ICE1, IDH2, IFNA6, IKBKB, IL36R, INCENP, INHA, INVS, ISG20L2, ISOC1, ITGA2B, JUN, KCNK13, KDM4B, KIF4A, KLHL28, KLKB1, KNTC1,
KREMEN2, KRT12, LARGE1, LCMT2, LCP1, LDAH, LGI1, LINC02249, LOC100130331, LOC100131510, LOC100131532, LOC441204, LOC730227, LOC79999, LONP1, LRAT, MAFF, MAGEC2, MAGOH, MAP2K6, MAP3K9, MAPK11, MAU2, MIEF1, MKRN7P,
MLLT10, MRPL22, MRPL39, MRPL4, MRPS15, MRPS31, MSH3, MTERF4, MTOR, MUSK, N4BP3, NACA4P, NCF2, NDUFAF7, NFKB2, NFKBIE, NLE1, NLK, NR5A1, NUBP1, OBP2A, OGFOD1, OR10C1, OR10H2, PAOX,
PAPPA2, PDGFB, PES1, PFKL, PHF24, PHLPP1, PLA2G15, PLEKHG3, POLD4, POLE2, PPP1R13B, PPP2R2B, PPP2R3B, PPP2R5D, PPP3CA, PRDM1, PREX2, PRMT7, PRUNE1, PSMD9, PTPRS, PTTG1IP, PVT1, RAB4B, RAD51,
RALYL, RBP3, RELA, REXO4, RFC3, RHBDL1, RORC, RPAP1, RPGR, RPL13A, RPL19, RPL21, RPL23AP7, RPL24, RPL32, RPL41, RPL7, RPL7A, RPS10, RPS15, RPS18, RPS19, RPS20, RPS23, RPS24,
RPS3A, RPS4X, RPS6, RPSA, RPUSD2, RUVBL1, RXRB, SARDH, SCN2B, SDF2, SERF2, SETD4, SGSM3, SHANK1, SKA1, SLAMF8, SLC16A10, SLC16A7, SLC27A5, SLC34A1, SLC38A1, SLC66A1, SLCO1C1, SMAD6, SMARCA4,
SNX1, SOCS1, SOX21, SSRP1, STIMATE, SV2C, SYNJ1, TBC1D22A, TBC1D8, TCF25, TEDAR, TEX13B, TEX41, THSD7A, TKFC, TM4SF20, TMEM143, TMEM160, TMEM238L, TMPO, TPT1, TRABD, TRIP13, TTLL1, UBL5,
UBR5, UGT2A3, URB1, VPS37C, WBP4, WDR59, WDR73, WDR91, WNT2B, WTAP, WWP2, ZFP30, ZIC4, ZMYND8, ZNF14, ZNF208, ZNF226, ZNF277, ZNF33B, ZNF343, ZNF350, ZNF419, ZNF606, ZNF669, ZNF79

Down-regulated or lower (300):
ABCA12, ABCC9, ABI2, ABI3BP, ACADVL, ACAP1, ADAM10, AGBL5, APOE, ARHGEF12, ASAP3, ATAT1, ATP2C1, ATP6AP2, ATP9A, AURKC, AUTS2, BBOF1, BMPR1A, BMS1, BOK, BTN3A1, BTN3A2, C10orf95, C11orf21,
CACNA1G, CAMK2G, CAND2, CANX, CAPN10, CASQ2, CC2D1A, CCSER2, CDC25B, CDH15, CEMP1, CEP162, CFAP70, CFLAR, CLDN18, CNTLN, COQ9, CPA2, CPLANE2, CRX, CRYBA1, CRYBB2P1, CRYBB3, CSNK1G1, CTNNA3,
CUL5, CUL9, CWH43, CYP27A1, CYP2A13, DBR1, DLG5, DLK2, DLX6, DNAAF8, DNAH3, DNAH7, DNAJC11, DPEP2, DST, DYRK1B, EDA2R, EFHC1, EHMT2, EPB41L1, EPOR, ERG28, ERN2, ERP44, EVC,
EVX1, FAM13C, FAM66D, FAT1, FBXW4, FCN2, FDFT1, FGF6, FH, FKBP6, FKBP9, FLII, FLJ11710, FNDC3B, FOXG1, FOXJ2, FOXN1, FRS3, GABRA6, GBA3, GCGR, GDF2, GGTLC2, GID4, GJB3,
GNAT3, GP9, GPR135, GPR65, GRB10, GSTCD, GSTT4, H3-3B, HDHD3, HEY2, HLA-F, HNRNPH3, HPSE2, HRH3, HTR7P1, HTT, IDS, IFT38, IGHA1, IGKV1-5, IL17B, IL18, IQCK, ITGB1, JPT2,
KANSL2, KCNA6, KCNE1, KCNH4, KCNJ16, KCNQ4, KCTD9, KIAA1654, KLF6, KMT5B, KRT33B, KRT84, LAX1, LDLR, LENEP, LGALS13, LHCGR, LINC00312, LINC01565, LLGL1, LMTK2, LOC100130741, LOC100505650, LOC399904, LPAR4,
LRP10, LRP12, LRP2BP, LRRN2, LTC4S, MAP4K4, MAPK13, MEAK7, MINK1, MMP20, MT4, MTMR2, MVB12B, MYCL, MYOD1, N4BP2L1, NAGLU, NBR1, NCOA2, NKG7, NOS1, NOVA2, NOX5, NPHP1, NPIPB3,
NPVF, NR5A2, NR6A1, NRG2, OSGEP, PARK7, PARVA, PCDHA10, PCDHGA9, PDZD2, PFN1, PGAP1, PHACTR2, PHKA2, PIERCE1, PIGO, PIK3CB, PIK3R3, PILRA, PKD2, PLA2R1, PLCB2, POLR1HASP, POU6F1, PPIEL,
PPP1CB, PPP4R1, PPP4R2, PRKCI, PRSS1, PRSS50, PSEN2, PSMD4, RAB3IL1, RABL6, RAMP2, RAMP3, RARS2, RAX, RCOR3, RDH16, REM1, RFX2, RGP1, RHO, RND2, RNF122, RPL30, RRM1, RSPH14,
RSU1, RTN4, RUNX2, RXFP3, SCAMP1, SDF4, SEC31A, SEC31B, SEL1L, SEPTIN2, SH3GLB1, SLC14A1, SLC14A2, SLC19A1, SLC38A12, SLC5A2, SLC5A5, SLC61A1, SLC7A8, SLC9A8, SMC5, SMG6, SOX14, SOX3, SPAG7,
SPEF1, STK38, STOML2, STX16, SURF1, SYK, SYNE3, TAF12, TBC1D10B, TBC1D19, TBX2, TCTA, TECR, TERF2IP, TEX11, TGFBR1, THAP11, TLL2, TLR4, TMBIM4, TMEM185B, TNNT2, TNS1, TP53TG5, TRAF3IP2,
TRIM62, TSC22D2, TSPY1, TSSK1B, TTLL3, TUBA8, UBOX5, UBR2, UGGT2, USP24, VEZF1, VPS41, WASF2, WFDC8, ZAP70, ZBP1, ZDHHC8BP, ZMYM1, ZNF205-AS1, ZNF358, ZNF528, ZNF688, ZNF778, ZSWIM8, ZWINT

Set: VIPR1 knockdown 96h HA1E
